Gene set: PCSK1
Species: Homo sapiens
Database: Harmonizome dataset LINCS L1000 CMAP CRISPR Knockout Consensus Signatures
Description: proprotein convertase subtilisin/kexin type 1. This gene encodes a member of the subtilisin-like proprotein convertase family, which includes proteases that process protein and peptide precursors trafficking through regulated or constitutive branches of the secretory pathway. The encoded protein undergoes an initial autocatalytic processing event in the ER to generate a heterodimer which exits the ER and sorts to subcellular compartments where a second autocatalytic even takes place and the catalytic activity is acquired. The protease is packaged into and activated in dense core secretory granules and expressed in the neuroendocrine system and brain. This gene encodes one of the seven basic amino acid-specific members which cleave their substrates at single or paired basic residues. It functions in the proteolytic activation of polypeptide hormones and neuropeptides precursors. Mutations in this gene have been associated with susceptibility to obesity and proprotein convertase 1/3 deficiency. Alternatively spliced transcript variants encoding multiple isoforms have been observed for this gene [provided by RefSeq, Jan 2014] (NCBI Entrez Gene Database, 5122)
Link: https://ncbi.nlm.nih.gov/gene/5122
Set type: gene perturbation
Association: gene-gene associations by differential expression of gene A following perturbation of gene B
Measurement: gene expression by L1000 assay

Increased expression (250):
CHI3L1, TMEM45A, CP, PXDN, SELENOP, ANPEP, POSTN, GNAS, CXCL14, COL6A1, ALB, SLC39A14, C1R, MGLL, TLCD3A, TAGLN, MT1E, CDH2, COL3A1, FSTL1, RPS4Y1, MCOLN1, TNC, COL6A2, GLS,
GAS1, TIMP3, C1S, CEBPA, BGN, STEAP3, SERPINE2, C3, IGFBP2, ATP6V0E2, TUBB2B, SRPX, ADH1B, PMP22, NES, TMT1A, CXCL12, SGCE, S100A8, MT1H, MT1HL1, FABP1, BEX1, DNAJA3, PTBP1,
ICMT, PCNA, GOLGA8A, MT2A, MT1G, NRN1, COL1A1, MGP, THBS2, HSD17B2, HMG20B, TSPAN4, ACADVL, ATP5F1D, MFAP5, MXRA5, PRKD3, COL1A2, SLC4A4, CRABP2, HYOU1, RBM26, SAA4, TUBB4B, SLC75A1,
PDGFD, CYP27A1, KANK1, CCNF, MOK, SLC7A1, SULT2A1, MGAT4B, FCGBP, ASPH, MST1, GATM, PDLIM2, PXMP2, PWWP3A, UGT2B17, CDO1, MCM5, CBS, BCHE, ADH1C, UGT2B28, PLAT, EHD2, ELN,
ACTN4, UAP1, ARID4A, GRHPR, ITIH3, SLC43A3, ATP1A1, CPB2, MMP2, PITX3, GAL, MRC2, ALDH4A1, PAX6, LOX, PON1, SOX11, CBFB, FAM3C, C4BPA, SDC3, MT1X, GOLGA8H, PLAGL1, MCUB,
LMNB2, ADARB1, GBA1LP, NNMT, HACL2, SDC1, MAEA, DGCR8, MT1F, CRP, IFITM2, CALR, ST6GAL1, KIF18B, MYBL1, DMD, NR2F1, LUM, KRT14, DAZAP1, MOXD1, CDC20, ITIH2, ABCA6, PLSCR4,
ABCB4, SERPINA7, SOX10, COL5A1, TUBB3, CYP2C9, ADORA2B, FBN2, SLC46A3, TFPI, SKP2, AHSG, IFITM3, LYVE1, TUBB2A, PRKCSH, HMGB1, FXYD5, FBLN2, PIPOX, SERPIND1, GGA1, AOX1, PTPRZ1, RAB8A,
TOX, RRBP1, C9, SH3BP4, KRT17, ENG, AZGP1, MAB21L2, APOC2, DGKZ, IQGAP2, TACC3, STK25, TMEM176A, TNFRSF1A, ZNF395, HNRNPAB, PCOLCE, MCM2, MPDZ, F9, ABHD17A, ELOVL2, SPINK2, LOXL2,
HNRNPM, CD320, DCHS1, APOB, TMED9, TNIP2, LEPR, SPINK1, ADIPOR2, ITGBL1, APCS, PDGFRA, LIMA1, VKORC1, KAZN, CHD9, COL11A1, SERPING1, DHFR, TLN1, TBC1D16, PUF60, NOP2, KPNA6, SLC35G2,
TSPO, OXTR, XPNPEP1, TMEM176B, OLFM4, TFR2, NSD2, EIF1AY, KHSRP, MBL2, CTPS1, DKK2, TRAF5, MFGE8, MELK, LOC283683, FOXM1, ACP2, CYP2A6, KRT23, PMM2, LPCAT1, RGN, WT1, FABP4

Decreased expression (249):
S100P, MSMB, EPCAM, CHP1, GPRC5A, SAT1, NEBL, ACP3, GULP1, MAP7, IFIT1, ARPP19, SORD, AGR2, ISG20, OSR2, ESRP1, GALC, VEGFA, ERAP2, CXCL3, PAK1, LPAR6, ACOT9, HSPA6,
DDIT3, HSPA1A, H2BC5, H2AC8, TACSTD2, SPINT2, NEFH, PPP1R13B, KLHL24, ATF3, CXCL13, VAMP8, H2AC6, EGR1, SCGB2A1, IFI27, GREB1, EIF2S3, SERPINI1, NR1D2, PCP4, APOBEC3B, UBFD1, HTATIP2, CEACAM6,
TNNT1, CSGALNACT1, FYB1, TPD52L1, GALNT3, CCNB1IP1, ADIRF, TSPAN1, MX1, CYTIP, OPN3, RAB11FIP1, TBX3, COG7, ZNF652, SVIL, RIN2, GAB2, DMAC2L, GALNT12, FOSL2, SRC, MNDA, ATP6V1D, EAPP,
EVI2A, KCNJ15, C3orf52, MLPH, TFF1, ISG15, AOC1, FLRT3, BTG1, HSPB8, KLK11, HSPA2, SHTN1, TSPAN8, ID4, NT5C2, DNAJA2, CHKB, PMAIP1, S100A12, CHIC2, BIRC3, LITAF, STEAP1, ETS2,
KLK2, CNPY3, CYBB, IFI6, FGF13, RGCC, CETN2, MYLIP, ANXA3, IFIT3, PLN, TMC5, CLIC3, AKR1C3, ADPRM, FXYD3, MITF, IKZF1, LBH, ALDH3A1, CLEC4A, FRMD4B, EDNRA, PIR, RCBTB2,
PSAP, SKAP2, NQO1, ZNF165, ARHGAP6, CASP7, THBD, KLK3, RSAD2, CDS1, SLC39A4, PTP4A1, IL7R, STX3, OGFRL1, ENTPD1, NUDT4, ATP6V1C1, YPEL5, NMD3, CST7, ARHGAP26, MYRF, MME, H2BC9,
KLK10, DNAJB9, PRRG4, SLC44A4, NMRK1, KYNU, AGTPBP1, TSPAN31, RHOB, PYCARD, ADM, STXBP6, COPS2, SH3BGR, CD86, TSC22D1, JAK2, TSLIG2, GADD45A, MAPK1, EHF, RIT1, CD93, MSRB2, OSER1,
PIGA, CLNS1A, SH3YL1, DDX60, CXCL11, ABHD4, NR4A1, TFDP2, OAS1, ABCG1, PNRC1, PREPL, F2RL1, IGBP1, AVPI1, PDE4D, ZNF277, DAZAP2, TMEM260, OASL, MAFB, RIOK3, ABHD5, ARAP2, PAGE4,
ZKSCAN1, AKR1C2, INHBB, ID3, MRS2, SERINC5, PDP1, NPR3, EPHA4, IL1RN, S100A14, IFIT2, SFRP4, CXCL8, POLR2J2, MYCL, TJP2, SCUBE2, ELF3, TUFT1, TBX2, BTG2, NEU1, ATP5MJ, IL18,
RASGRP1, PSMA6, CHAC1, APOBEC3G, SERPINB1, POLE3, CST1, CAMK2N1, ABCG2, BACH1, CHMP4A, TXNIP, MBOAT7, NPIPB3, GNS, PCLO, GLUL, DIO2, WASHC3, LDAF1, ATP6V1G1, ENTPD3, PPP1R15A, CXCL1
